# Pooled Crispr Screens Intestinal GSE145185 2

Organism: Homo sapiens
Source: Enrichr library RNAseq Automatic GEO Signatures Human
Set type: genes differentially expressed between conditions of a GEO RNA-seq study

Up-regulated or higher (250):
ZNF529, CLSTN2, UBD, BTG2, PON3, SIPA1L2, KIF7, PTPN1, IGDCC4, OSBPL6, PRPF6, OBSL1, POMT1, VASH1, RSPH4A, ZNF253, COL27A1, KCNG1, ZNF853, PLK2, CXCL8, AC009133.22, ZNG1E, ZNF83, FOXF2,
MXRA5Y, MAP1B, TSPAN6, CUL7, ICAM1, MIA, GLUD2, MDM2, RRM2B, AC012314.3, PGF, FAM169A, WNT10A, WFS1, MIR1915HG, CERS4, TUB, PPP2R2B, TLE2, HHAT, DRAM1, SLC1A3, IYD, ARHGEF25, MXRA5,
SLC6A14, SPATA18, TP53BP1, PRR36, SLAMF7, HLA-DOA, PLCG1, ANKRD6, PPP2R2C, DCDC2, PIAS3, CELSR1, PLBD1, PTPRS, PKHD1, DDB2, TOP1, DACT2, TNFRSF10C, SUSD2, MCC, LRP3, EPDR1, EHD3, SAMD10,
PRKCG, PARD6G, GPLD1, ZBTB46, NANOS1, CYP27A1, MICALL1, PALM, APOA1, HRNR, NCKAP5L, PEPD, AUTS2, SEMA4C, TRO, NOTCH3, BAX, RAB15, PDE6B, SERPINA5, PCDHGA10, PTGS2, PRTG, ANKRD42, WNK2,
EVA1A, CIMAP3, FDXR, VANGL2, AC012314.5, ARSL, MCRIP1, COL9A2, RDH5, RFLNB, RABL2B, ADAMTS7, FOXC1, IER5L, CCL2, CYGB, ARFGAP1, MEGF6, CACNA1D, INHA, SMAD6, ZNF559, OSBPL3, SULF2, TRIM22,
PROM1, ZNF512B, SLC16A2, GPR87, AC012314.6, OR2C3, UPK2, NEK11, STX16, RGL2, DOC2B, BCL2L2-PABPN1, NLGN2, CASTOR3P, GAD1, PTPRU, ITGA10, MAGED4B, ADAMTS14, SLC22A17, HM13, ACTA2, TDRD5, HYDIN, RP11-761N21.2,
AC012314.2, SESN1, PACSIN3, SESN3, SLC30A2, ANK1, SEZ6L2, FLG, IGFL4, SLC44A5, NINJ1, PROS1, TMEM150C, PSTPIP2, CEMIP2, PLPPR3, OSR1, WASF3, ABAT, ASPNAT, FAS, STEAP2, LOC102724594, SRPX2, PCMTD2,
SLC6A3, MED12L, PHLDB3, TGFB2, LIFR, ZMAT3, PAQR7, UPK3B, TNFRSF19, TM7SF3, ALDH5A1, ZNF334, PRICKLE1, TP53INP1, APOBEC3C, SERPINA3, CYP26A1, FZD7, RUNX3, RAB6D, GRHL3, ZNF658, FOXJ1, AC012314.1, RBM38,
MAGEE1, EDA2R, HSPA4L, PLPPR2, STK36, JAG2, CSF2RB, ZFTA, ZNF433, COLGALT2, ID4, WIF1, AC012314.4, PTCHD4, MAGED4, FBXO22, SCN5A, GPR137B, AC006509.7, ISCU, DSC3, SYCP2, PHLDA3, SHC2, RNF130,
NID1, SLC52A1, RALGAPB, SYNGR1, MMP24OS, FLVCR2, ERO1B, PHYHIPL, NOX1, STEAP1, CYFIP2, DNAI3, IL27RA, ZSCAN18, SS18L1, PRKX, SMO, SH2D5, GYG2, HS3ST3B1, INPP5D, OR2I1, CNTNAP3, ASCC3, MYLK

Down-regulated or lower (250):
ERH, SMDT1, DCPS, FBXL16, GMPR, GABRA2, TMSB4X, USP18, KLF13, ATP5MG, RPS6KA2, HLA-B, AIFM2, KRT13, NBEAL1, DDX60, NDUFA9, IFI27, COX8A, SERTAD4, ALDH1A3, FUT6, TDRD7, C13orf42, GJB2,
RPS14, COX7A2, MB21D2, ATP5MK, HMOX2, IFIT5, TRIM47, UBA52, VDR, UQCRH, CCL24, CDKN2D, H3-5, GPR15, FUT3, GDI2, GAPDH, COX7C, VSTM5, ISX, PPIAL4C, PPP1R14BP3, TRIM29, CKMT1B, H1-0,
CSRP1, CAVIN4, ENSA, RPS27, KIF13A, GSTM1, BST2, CDC42EP2, MUC4, NDUFV2P1, MRPS18A, DAPP1, PARP12, RPL41, MRPS5, HEBP1, TATDN1, HNRNPA1P8, COX6A1, SGCB, AC024592.12, CA9, SNRPD2, ZNF511, ENTPD2,
ATP5MJ, ORC4, EEF1A1P13, XRCC4, RPLP0P6, MICOS10, IFITM3, CDX1, SYT12, ECHDC3, GPX8, AFG3L2, RPS3AP47, GGT6, ERC1, COX7B, IFI27L1, NDUFB3, LPL, TIMP4, ANO1, ATP5PO, RPL37A, SSTR1, RGMB,
CPT1A, DHCR24, GALNT5, ITM2C, WDR72, RPS5, MOCOS, TMEM200A, CCN5, MBD2, RPS12, ZNF438, P2RY1, ST3GAL6, IFI6, LLNLF-173C4.1, FFAR4, NDUFA6, MECOM, SEL1L3, DIRC3, CD44, COX6B1, UBE2L6, SLC25A5,
HDGFP1, FOLR1, MICB, ANKRD13A, ARHGAP28, ELOVL6, EIF5AL1, FH, PTPRM, LDLRAP1, EPB41L3, NENF, IFITM1, LONRF3, RNF145, NDUFV2, HERC3, LDHAP4, C8orf74, COX5A, NPC1L1, HLA-C, MTND1P23, TXN, KGD4,
AC004057.1, TNS2, ARID1A, NFIX, STC1, ATP5PD, OAF, RP11-1035H13.3, BIN1, SMS, NDUFA12, ANXA2R, RPL38, MELTF, RAC2, FOXA2, EIF3FP3, EIF3K, BLOC1S1, UQCRC1, CKMT1A, RPL9, RP11-756A22.7, ATP5F1C, HINT2,
NDUFB9, CDYL2, AC006486.9, DLST, PSMA5, KRT8P49, S100A14, ST3GAL4, SOD1, MRPL48, CCL26, MTRNR2L4, AC069513.1, SH3KBP1, QRFPR, MYBPHL, CRIP1, TENM3, CLDND1, NDUFA1, IFI44, ESD, RASAL1, SAMD5, DTX1,
SP100, ALDH1A2, NAGS, ANXA3, N4BP3, GCKR, EEF1A1P12, LPAR1, AQP3, COX6C, THOC7, TMEM154, COL4A4, RP11-641D5.1, COX4I1, EIF4EBP1, MPC1, GPI, C9orf152, GNAZ, PRDX5, L3MBTL4, FGD2, COX5B, NEK6,
NDUFA8, SHF, SERF2, SLC41A3, KCTD12, RNF183, SPTSSB, ETV4, PLIN2, EEF1A1P5, SNCA, ARMCX2, IFITM2, JSRP1, GRB10, RPL41P2, CYP1B1, RP4-809F18.1, UBXN10, EMP1, ESAM, GAPDHP1, TOMM40L, TRIB1, TAGLN2P1

Study: GSE145185
